Gene list: Pexidartinib (hydrochloride)_SW1417
Species: Homo sapiens
Database: Harmonizome dataset Tahoe Therapeutics Tahoe 100M Perturbation Atlas
Description: Pexidartinib (hydrochloride) perturbation in SW1417 cell line (Tahoe Therapeutics)
Set type: drug perturbation
Association: gene-drug perturbation associations by differential expression of gene following drug perturbation
Measurement: gene expression by RNA-seq

Increased expression (100):
GPRC5A, CTNNB1, MACC1, SEMA3B, FTH1, B4GALT5, SNX9, YWHAZ, TNFRSF21, PRELID2, SLC2A1, FAM3C, SCD, EEF2, UBE2H, ELF3, SLC20A1, NCKAP1, CTNND1, CDCP1, COG5, MYO5B, ITGB1, USP3, STT3B,
FAT1, GARS1, ADAM17, PLAUR, RBM39, EPS8, EZR, MYO10, LDHA, TBL1XR1, KDM7A, SPTBN1, ARFGEF2, JMJD1C, TMEM123, MED13L, KMT2C, AFDN, ARHGAP32, ZNF292, TANC1, ARHGAP26, RICTOR, ZNRF3, SESTD1,
ACTN4, LMTK2, RNF149, SMURF1, MGAT5, FXR1, TGFBI, ZFAND6, ARRDC3, TFG, FAR1, MYOF, PCBP2, FNDC3B, DPY19L1, PTBP3, DHX15, TGFBR2, UBE2E1, PELI1, PTPN12, PDS5B, DCUN1D3, PLEKHA1, ST14,
CERS6, TNPO3, PTK2, NBAS, B3GNT5, SERINC5, NEK7, PUM2, NR1D2, ACTR3, ARL5B, ARHGEF12, ACSL3, DENND4C, ANXA11, RHPN2, UBQLN1, RREB1, OSBPL3, SPATS2L, CCDC6, MARCHF6, TMEM41B, ITCH, STAG2

Decreased expression (100):
- PTMA (prothymosin alpha)
- FTL (ferritin light chain)
- HSP90B1 (heat shock protein 90 beta family member 1)
- TMSB10 (thymosin beta 10)
- MAML2 (mastermind like transcriptional coactivator 2)
- HSP90AA1 (heat shock protein 90 alpha family class A member 1)
- GNAS (GNAS complex locus)
- HNRNPA2B1 (heterogeneous nuclear ribonucleoprotein A2/B1)
- RPS6 (ribosomal protein S6)
- RPL35A (ribosomal protein L35a)
- PTPRN2 (protein tyrosine phosphatase receptor type N2)
- SDK1 (sidekick cell adhesion molecule 1)
- HSPA5 (heat shock protein family A (Hsp70) member 5)
- ZSWIM6 (zinc finger SWIM-type containing 6)
- GOLGB1 (golgin B1)
- CANX (calnexin)
- CDK13 (cyclin dependent kinase 13)
- INTS6 (integrator complex subunit 6)
- GMDS (GDP-mannose 4,6-dehydratase)
- DLG1 (discs large MAGUK scaffold protein 1)
- APLP2 (amyloid beta precursor like protein 2)
- ACTG1 (actin gamma 1)
- TPT1 (tumor protein, translationally-controlled 1)
- SAMD4A (sterile alpha motif domain containing 4A)
- RPLP1 (ribosomal protein lateral stalk subunit P1)
- ABTB2 (ankyrin repeat and BTB domain containing 2)
- RPS21 (ribosomal protein S21)
- RPS27A (ribosomal protein S27a)
- NEBL (nebulette)
- CTNNA2 (catenin alpha 2)
- RPL31 (ribosomal protein L31)
- EHBP1 (EH domain binding protein 1)
- IER3 (immediate early response 3)
- PTPRK (protein tyrosine phosphatase receptor type K)
- RPLP2 (ribosomal protein lateral stalk subunit P2)
- RPS3 (ribosomal protein S3)
- SMURF2 (SMAD specific E3 ubiquitin protein ligase 2)
- RPL37A (ribosomal protein L37a)
- TOP1 (DNA topoisomerase I)
- RIGI (RNA sensor RIG-I)
- NABP1 (nucleic acid binding protein 1)
- FAM107B (family with sequence similarity 107 member B)
- RPS19 (ribosomal protein S19)
- IFRD1 (interferon related developmental regulator 1)
- SMAD3 (SMAD family member 3)
- P4HA1 (prolyl 4-hydroxylase subunit alpha 1)
- RPL18 (ribosomal protein L18)
- RABGEF1 (RAB guanine nucleotide exchange factor 1)
- LMNA (lamin A/C)
- SLC12A2 (solute carrier family 12 member 2)
- RPL12 (ribosomal protein L12)
- RPS8 (ribosomal protein S8)
- KCNH8 (potassium voltage-gated channel subfamily H member 8)
- RPL23 (ribosomal protein L23)
- ZBTB20 (zinc finger and BTB domain containing 20)
- OGDH (oxoglutarate dehydrogenase)
- LOC102724023 (glutamine amidotransferase class 1 domain containing 3B)
- HNRNPH1 (heterogeneous nuclear ribonucleoprotein H1)
- NCEH1 (neutral cholesterol ester hydrolase 1)
- EXT1 (exostosin glycosyltransferase 1)
- AGAP1 (ArfGAP with GTPase domain, ankyrin repeat and PH domain 1)
- CTNNA1 (catenin alpha 1)
- NUFIP2 (nuclear FMR1 interacting protein 2)
- VCL (vinculin)
- SOX4 (SRY-box transcription factor 4)
- RPL19 (ribosomal protein L19)
- KDM5B (lysine demethylase 5B)
- PKP4 (plakophilin 4)
- DDX5 (DEAD-box helicase 5)
- PPP1R13B (protein phosphatase 1 regulatory subunit 13B)
- HNRNPU (heterogeneous nuclear ribonucleoprotein U)
- SPTAN1 (spectrin alpha, non-erythrocytic 1)
- HMGB1 (high mobility group box 1)
- FOSB (FosB proto-oncogene, AP-1 transcription factor subunit)
- HMGA2 (high mobility group AT-hook 2)
- AHNAK (AHNAK nucleoprotein)
- RPL34 (ribosomal protein L34)
- THOC2 (THO complex subunit 2)
- CCND1 (cyclin D1)
- SLC2A3 (solute carrier family 2 member 3)
- RPS14 (ribosomal protein S14)
- RTN3 (reticulon 3)
- PARP14 (poly(ADP-ribose) polymerase family member 14)
- ATP2A2 (ATPase sarcoplasmic/endoplasmic reticulum Ca2+ transporting 2)
- SET (SET nuclear proto-oncogene)
- TIMP2 (TIMP metallopeptidase inhibitor 2)
- ZBTB38 (zinc finger and BTB domain containing 38)
- HDLBP (high density lipoprotein binding protein)
- EIF5B (eukaryotic translation initiation factor 5B)
- BZW2 (basic leucine zipper and W2 domains 2)
- MED13 (mediator complex subunit 13)
- ASPH (aspartate beta-hydroxylase)
- RPL26 (ribosomal protein L26)
- PSMA7 (proteasome 20S subunit alpha 7)
- B2M (beta-2-microglobulin)
- ERN1 (endoplasmic reticulum to nucleus signaling 1)
- BAZ1A (bromodomain adjacent to zinc finger domain 1A)
- NKD1 (NKD inhibitor of Wnt signaling pathway 1)
- HDAC4 (histone deacetylase 4)
- RPS5 (ribosomal protein S5)
